# CPC019 VCAP 24H-BRD-K53610452-10.0

Organism: Homo sapiens
Source: Enrichr library LINCS L1000 Chem Pert
Set type: genes differentially expressed after treatment with a drug or compound
Resource: https://clue.io/

Up-regulated or higher (38):
- LAGE3 (L antigen family member 3)
- BATF (basic leucine zipper ATF-like transcription factor)
- DAXX (death domain associated protein)
- CHIC2 (cysteine rich hydrophobic domain 2)
- ZNF79 (zinc finger protein 79)
- ZNF586 (zinc finger protein 586)
- GPATCH3 (G-patch domain containing 3)
- HNRNPA3 (heterogeneous nuclear ribonucleoprotein A3)
- CEP104 (centrosomal protein 104)
- ASB1 (ankyrin repeat and SOCS box containing 1)
- MELK (maternal embryonic leucine zipper kinase)
- CLDN9 (claudin 9)
- RETREG2 (reticulophagy regulator family member 2)
- NOTCH1 (notch receptor 1)
- COL5A1 (collagen type V alpha 1 chain)
- ZNHIT2 (zinc finger HIT-type containing 2)
- ARHGDIB (Rho GDP dissociation inhibitor beta)
- CDKL5 (cyclin dependent kinase like 5)
- AKT1 (AKT serine/threonine kinase 1)
- DSG2 (desmoglein 2)
- STX1A (syntaxin 1A)
- CD84 (CD84 molecule)
- HROB (homologous recombination factor with OB-fold)
- APPBP2 (amyloid beta precursor protein binding protein 2)
- BAD (BCL2 associated agonist of cell death)
- PSME2 (proteasome activator subunit 2)
- LAX1 (lymphocyte transmembrane adaptor 1)
- CD86 (CD86 molecule)
- APOE (apolipoprotein E)
- HSPH1 (heat shock protein family H (Hsp110) member 1)
- STAT5B (signal transducer and activator of transcription 5B)
- AASS (aminoadipate-semialdehyde synthase)
- CDKN2D (cyclin dependent kinase inhibitor 2D)
- PLP1 (proteolipid protein 1)
- GFI1B (growth factor independent 1B transcriptional repressor)
- DICER1 (dicer 1, ribonuclease III)
- ZNHIT6 (zinc finger HIT-type containing 6)
- H2AC8 (H2A clustered histone 8)

Down-regulated or lower (9):
- ACAT2 (acetyl-CoA acetyltransferase 2)
- ALDH3B1 (aldehyde dehydrogenase 3 family member B1)
- ATP6V1E1 (ATPase H+ transporting V1 subunit E1)
- CALY (calcyon neuron specific vesicular protein)
- COPB2 (coat protein complex I subunit beta 2)
- FAM135A (family with sequence similarity 135 member A)
- FZD7 (frizzled class receptor 7)
- HAVCR1 (hepatitis A virus cellular receptor 1)
- ITGB4 (integrin subunit beta 4)
